BRD-K18724229_-666_VCAP_24.0_h_10.0_um
Homo sapiens, Harmonizome dataset LINCS L1000 CMAP Signatures of Differentially Expressed Genes for Small Molecules

Set type: small molecule perturbation
Association: gene-small molecule associations by differential expression of gene following small molecule perturbation
Measurement: gene expression by L1000 assay

Increased expression (172):
IGLJ3, EMP1, PRKCD, GADD45B, PLAU, KLF4, ID2, TUBB2A, H2BC21, S100A8, MYO6, CDH1, PROM1, CYP1A1, EPS8, GPRC5A, IGHM, ACAA1, CDKN1C, IGKV1-5, GOLGA8A, ATP1B1, HES1, TXNIP, H1-2,
SLC31A2, TUBA1A, NBPF10, GRB10, FEZ1, DSP, H4C8, UBE3B, LMO3, FZD7, LIMA1, CAP1, VAT1, CD36, S100A13, PBX1, GNA11, HSD17B6, ZNF91, CDC25B, FUCA1, COMP, SAP18, GREM1, IGFBP3,
TIMP3, ACSL1, ST3GAL5, TAGLN, FN1, COG4, HOPX, 1060P11.3, CD52, UPK1B, UGT2B15, SERPINA3, SLC35A3, ADM, TOX3, PLIN2, STK17A, LRRC15, BTG2, EZR, PINK1, SPINK2, TSC22D3, IFI27, CA2,
SDCBP, LPIN1, RHOBTB3, TUFT1, HEBP1, SLC5A3, AMIGO2, ACKR3, RETSAT, FABP4, CILP, CDK19, AGR2, APLP2, KRT7, PLA2G2A, H2BC8, H3-3B, SST, RAP1GAP, MXRA5, RGS2, RAD9A, GUSBP11, CNR1,
ADH1B, BSG, NTAN1, RPS6KA1, MCOLN1, COL10A1, BLNK, ARHGAP29, OGA, SULT1A1, TSC22D1, IGFBP4, FOXO3, ZFP36L2, CD9, CEMIP, DHRS2, COL5A2, HOMER3, FST, CMAHP, FOXO4, MAP1LC3B, NQO1, CCN1,
BLCAP, HSPB1, TLE4, CTSA, SGK1, SAT1, CBR3, CTNNAL1, ASPN, EMC3, LAMP1, C1QTNF3, GOLM1, PAN2, FBP1, PSCA, POU2AF1, CYP1B1, GABARAPL1, BECN1, RHOB, ADIPOR2, TXNRD1, SFRP4, PHYH,
CDKN1A, BASP1, BIK, RPS6KA5, LRP10, MIR22HG, GLRX, LPXN, LSR, GLUL, RRAGC, SC5D, CAPG, ABCC5, FUT8, CCNG2, KRT20, PIK3R3, NRIP1, KLF10, TSC22D2, GLA

Decreased expression (139):
UBE2C, EBP, SAMSN1, HOMER2, CLNS1A, FBL, TRIP13, PPA1, ABCE1, ROBO1, DDX21, NCAPD3, CDK4, NOP16, SRM, CCND1, MAD2L1, CXCL9, NUP62, NME1, TIMM9, PCBD1, PAK1IP1, PRAME, PRDX4,
GUCY1B1, PPBP, PTGER2, DCK, ITM2A, MRPL15, G3BP1, IGF1R, NBN, EIF2S3, CYCS, MRPS2, RPL31, DLEU1, RPS4Y1, EIF4B, LRP8, TMEM109, ACP3, IARS1, RLN1, GPM6B, IFRD2, GAS2, EIF5A,
EPRS1, PCLAF, RPL22, B3GNT1, FOLR1, GUCY1A1, MYBPC1, CCDC85B, RAB4A, SLC7A1, CSRP1, CCDC86, GREB1, GPI, CRISP3, CD14, RPL14, NPM3, STEAP1, HSPD1, RIPK2, CCNA2, IMPDH2, COL21A1, CRTAP,
NEFH, GCAT, MRPS12, NELL2, NOLC1, TSPAN8, GAB2, NPM1, ATP5MC2, BBLN, MRPL12, UBE2S, BDH1, MSLN, C1QBP, ALOX5AP, ADIRF, DNPH1, VARS1, SORD, RPL35, POLR2I, HSPE1, AHNAK2, SYNGR2,
CTPS1, KLK2, PAICS, EDNRA, SCARB1, SCO2, SERPINB4, NME4, UAP1, NHP2, SERPINB1, MRPL24, CTSZ, LYPLA1, ANXA1, PFKP, PTGS1, FIS1, RFX5, MUC16, RRS1, WDR12, PARVB, HPRT1, TOMM20,
DKC1, PBK, MME, TUBB, UXT, MYC, COL1A2, NOP53, F12, ABCC4, RPS2, TFPI2, NCK1, PUS7
